Organism: Rattus norvegicus
Source: Enrichr library DrugMatrix
Set type: genes differentially expressed in rat or human cells and tissues after a compound
Resource: https://ntp.niehs.nih.gov/drugmatrix/

Up-regulated or higher (286):
Alpk3, Acot13, Vwf, Ucp1, Ilk, Ubr5, Glod5, Ptpn11, Nme2, Alas1, Ckm, Glul, Ccl2, Tmem65, Hrg, Tpm2, Rps20, Col6a1, Rbbp7, Dlat, Vim, Desi2, Stt3b, Myadm, Prkar1a,
Sparc, Actn2, Npm1, Tgoln2, Ackr3, Csrp1, Son, Pde4dip, Qki, Ccn2, C17h6orf62-ps1, Tnni3, Top1, Bpgm, Anxa5, Mrpl18, Bckdhb, Stk10, Rps8, Lamb2, Myh9, Prdx2, Gdi2, Pcca, Uqcrh,
Ddx50, Plpp7, Rpsa, Mtm1, Cx3cl1, Myh11, Nek7, Arl2bp, Map4k3, Ankrd10, Tns1, Spag9, Cfl1, Fgl2, Diaph1, Atf3, Fblim1, Pnp, Trak1, Popdc2, Slc38a2, Apoe, Tmem212, Nexn, Nfib,
Wdr13, Nisch, Hadh, Cdv3l1, Gda, Flna, S100a4, Dstn, Kdelr2, Ndel1, Ndufs7, Eif5b-ps1, Cnn1, Rnase4, Nedd8, Sik1, Rab6a, Chmp5, Csrp3, Tmed9, Ccng1, Mdh2, Ptcd3, Stat3, Wls,
Cltc, Hspe1, Acta1, Fbln5, Col4a5, Ndufb10, Junb, Rps17, Hnrnpm, Ppfibp1, Idh3g, Nedd4, Tfrc, Cox8b, Nnt, Tspan12, Plec, Dgat2, RGD1561181, Hadhb, Ccn3, Egr1, Tln1, Psmc5, Nfe2l1,
Mybpc3, Ldhal1, Sdcbp, Kmt2b, Rexo4, Hnrnpk, Etfb, Cd63, Anxa1, Arf4, Sulf2, Slc25a3, Srsf5, Lrpprc, Auh, Osbpl9, Pdp1, Rbm39, Tagln, Tceal9, Ptgis, Rpl10, Raly, Itgb1, Rpl23,
Rpl10a, Mier1, Fyttd1, Ints13, P4hb, Nlgn2, Iars1, Slc25a4, Cox5a, Cdh13, Gmpr, Irf2bpl, Med1, Ppp2ca, Kank1, Egln1, Arhgap21, Tmed2, Mgp, Rcan2, Nfe2l2, Fhl1, Ca3, Acaa2, Bag3,
Anapc5, Mxd4, Usp14, Rps6, Slain2, Casq2, Lmod2, Tagln2, Depp1, Lmcd1, Sln, Herpud1, Ybx3, Cs, Ece1, Cebpd, Dnlz, Zfp36, Gja1, Atp5mf, Zc3h15-ps3, Lhfpl6, Itga8, Dync1li2, Enc1,
Dyrk2, Trim35, Ddx27, Gpx3, Hspb8, Msl2, G0s2, Slc25a30, Stard7, Ppp1r3c, Ankrd13c, Prdx1, Fahd2a, Postn, S100a9, Dennd5a, Cyb5b, Pgm5, HIAT1, Mfap5, Cmpk1, Rps11, Zfp189, Rangrf, Pecr,
Txnip, Plaat3, Ifrd1, Scn7a, Dsp, Pdlim3, Zfp36l2, Eln, Mfn1, Acadm, Rps19, Xirp1, Gem, Fkbp1a, Sod2, Slc2a4, Atp5pb, Uqcrc2, Bcap31, Adamts1, Fmc1, Decr1, Tob2, Cycs, C1qbp,
Rrad, Sgcb, Cidea, Bri3, Vegfa, Dync1i2, Resf1, Atp1b1, Psma2, Myl3, Igfbp5, Per1, Abra, Txn1, Ipo7, Ndufb8, Rnasek, Nudt4, Rreb1, Cav1, Ppp1cb, Eif4a1, Pdia3, Atp6ap2, Acta2,
Btg2, Acly, Pdk4, Ifngr1, Gfpt2, Clu, Ppp1cc, Snrpel1, Ndufb5, Eif5, Phlda1

Down-regulated or lower (314):
Abhd18 Abtb2 Acadl Acadvl Acox1 Adamtsl4 Adprhl1 Afg3l2 Agrn Ahdc1 Akr1a1 Akr1b1 Alas2 Aldh6a1 Amfr Ankmy2 Anxa2 Apoo Araf Arid2 Arl6ip5 Atp1b3 Atp5f1a Atp5f1c Atp5f1d
Atp5mc1 Atp5mc2 Atp5mc3 Atp5po Atp6v0b Atp6v1c1 Babam1 Baiap2 Banf1 Bckdk Bmal1 Bmi1 Bsg Btbd1 Btf3 C18h18orf32 C9h2orf69 Ca14 Casq1 Cavin2 Cavin3 Ccnd2 Cd74 Cdc42 Cdc5l
Cdkn1a Chst10 Ciapin1 Cisd1 Clcn1 Clic2 Clns1a Clpx Cnot2 Cnot8 Col5a3 Cops9 Coq7 Cox10 Cox14 Cox17 Cox7a2l Cox7b Cpsf1 Cpt1b Crat Cryab Csde1 Ctdsp1 Ctsf
Ctsh Cyyr1 Dctn5 Ddi2 Dhrs11 Dmac1 Dram2 Echs1 Eef1b2 Efnb3 Ehd4 Eif2s1 Emc2 Emc3 Exosc5 Fabp4 Fads3 Fbxo6 Fhl2 Fth1 Fundc1 Gfm1 Ghdc Guk1 Gyg1
H1f0 Hand1 Hbs1l Hcfc1r1 Hhatl Hibadh Hk1 Hltf Hmgn3 Hprt1 Hrc Hspa8 Hspb6 Hspb7 Ibsp Id1 Id3 Immt Inha Inpp5a Iqsec2 Itgb1bp2 Ivd Kansl3 Kcna2
Kcnt1 Kgd4 Kiaa1191 Kmt5a Lage3 Lamp1 Lamtor1 Lamtor2 Lamtor3 Lamtor4 Laptm4b Ldha Ldhb Lgals3bp Lias LOC690109 Ltbp4 Lynx1 Lzts2 Macrod1 Maf1 Map2k5 Map3k12 Mbd3 Mcee
Mfge8 Mgat3 Micos10 Mims1 Mlip Mmp14 Mmp2 Mpc1 Mrpl10 Mrpl16 Mrpl17 Mrpl28 Mrpl41 Mrpl42 Mrpl45 Mrps14 Mrps16 Mrps23 Mrps24 Mrps25 Mrps33 Mrps35 Mrps5 Mrps7 Mrps9
Msrb1 Mtch2 Mylk3 Nap1l4 Napa Ndufa10l1 Ndufa5 Ndufaf8 Ndufb11 Ndufb7 Neurl2 Npc2 Nptxr Nr0b2 Ntmt1 Nudt18 Pabir1 Park7 Pcmtd2 Pcsk7 Pdk1 Pdlim1 Penk Perp Pfdn1
Pgk1 Phb2 Phldb1 Phpt1 Pkig Pklr Plaa Plat Plekhf1 Plekhg5 Pln Plpp3 Pmvk Pnpla2 Polr2c Popdc1 Ppa1 Ppp1r13b Prex1 Psenen Psma6 Psmb3 Psmc2 Psmd13 Psmd3
Psmd4 Psme1 Psme4 Ptgr1 Ptp4a3 Pts Puf60 Pxmp2 Pxmp4 Pyroxd2 Rai14 Ramp2 Ranbp9 Rassf1 Rbm8a Rgs5 Rhoa Rhot1 Rnf114 Rpl12 Rpl13a Rpl29 Rpl6 Rps15 RT1-Da
S100a1 S100a16 Samm50 Sars1 Sat2 Scamp1 Scoc Sdhb Selenop Septin4 Serf2 Sert1 Sh3bgr Slpi Smad5 Smim8 Smtn Smurf2 Snw1 Snx3 Sorbs1 Sorbs2 Sox18 Spink8 St3gal5
Sub1 Sypl1 Taldo1 Tcea3 Tcf4 Timm21 Timm23 Timp4 Tjp1 Tle5 Tmcc2 Tmem11 Tmem126a Tmem134 Tmem147 Tmem175 Tmem256 Tmem38a Tnni3k Tor1aip1 Tpm1 Tpt1 Trim72 Ttc1 Ube2j2
Ube2z Ubl3 Ubxn6 Ucp2 Uqcc2 Urod Usp38 Vdac2 Vdac3 Vegfb Wdr1 Wdr83os Ywhag Zfp330

Gene list: Baclofen-19 mg/kg in CMC-Rat-Heart-5d
